Organism: Mus musculus
Source: Enrichr library RNAseq Automatic GEO Signatures Mouse
Set type: genes differentially expressed between conditions of a GEO RNA-seq study

Up-regulated or higher (250):
Plekhf2 Trim24 Ccl7 Thbd Olr1 Homer1 Il6 Nrip1 Tm4sf1 Zswim4 Foxp1 Arl4c Elavl1 Ppp1r18 Foxn2 Hivep2 Mtcl2 Zfx Zxdb Cited2 Btaf1 Clcf1 Cobll1 Cebpd Nr1d1
Bmp2k Ptges Ston1 Med7 Resf1 Ammecr1l Kctd5 Htr2a Frmd6 Zfp715 Inhbb Slc25a25 Csnk1e Nes Fem1c Slc4a7 Kctd9 Tmc7 Mast4 Rhou Slc30a1 Ereg Daam1 Ch25h Errfi1
Ier5 Fst Plxna2 Coq10b Zfp451 Rnf24 Sprtn Tnc Pim3 BC005561 Tnfrsf12a Zbtb11 Plekho2 Klf5 Arid5b Zfp36l1 Samd8 Fez2 Cxcl5 Tpst2 Rapgef2 Myc Tgtp2 Dusp10 Bmal1
Cldn12 Igf2bp1 Prkx Col7a1 Ptgs2 Sde2 Fosl1 Peak1 Rictor Fam13b Zfp281 Zfp36l2 Zfp516 Spag9 Garre1 Azin1 Sp2 Rbm47 Pvr Atl2 Aebp2 Maff Phldb2 Phlda1 Zxdc
Ccnt1 Phactr4 Socs5 Smcr8 Akirin1 Kbtbd2 Bdnf Vps37b Tsc22d1 Krt80 Tnfaip3 Hectd2 Efnb2 Gcnt2 Palld Pxn Ell Zswim6 Cdk17 Hbegf Cpeb2 Rnd3 Nabp1 Mtmr10 Btg1
Plekhg3 Ubc 9930111J21Rik2 Sertad2 Nfe2l2 Ajuba Suco Slc7a1 Trim59 Rhbdf2 Cebpg Lrig1 Rbm12 Peg10 Plekhm2 Tbcc Bcl6 Cfap43 Purb Sbno2 Pde4b Prickle1 Bcl10 Slc30a4 Jag1
Trib1 Klf9 Sat1 Ngf Rela Tnip3 Rlim Phf13 Cln8 Lyset Flnc Tubb2a Flnb Maml1 Tgif1 Dusp16 Tnfaip6 Src Zbtb21 Abl2 Rhod Ier2 Il1r1 Pdlim7 Tiparp
Fem1b Vps37c Smim3 Nrg1 Tjap1 Spry2 Fn1 Atxn1l Fgfr1 Stim2 Nsrp1 Pip5k1a Rnf111 Uap1 Bcl3 Zfp948 Aff4 Ankrd50 Sirt1 Gfod1 Bnc1 Pakap Gcnt4 Ugdh Zbtb10
Fbxo30 Sgms2 Ndel1 Nufip2 Usp36 Inhba Gm7008 Zfp719 Smurf1 Trp53bp2 Ifrd1 Atp13a3 Zfp703 Aen Slc20a1 Pik3cb Ell2 Nipbl Hlx Slc3a2 Ppp1r15b Lzts3 Gprc5a Zfp263 Ptpn21
Thbs2 Dusp6 Dlc1 Nfkbia Epha2 Gorab Mnt Mapk6 Zfp655 Foxj3 Lin7c Cttnbp2nl Snai2 Irs1 Tbc1d1 Fhl2 Shb Nt5dc3 Chka Rasa2 Raph1 Zbtb38 Fam107b Has2 Il11

Down-regulated or lower (250):
2510009E07Rik, 4833420G17Rik, 9930012K11Rik, Abtb1, AC149090.1, Adam8, Adamts10, Agbl5, AI464131, Ak3, Akna, Alg2, Amer1, Amt, Amz2, Ankra2, Ankrd10, Ankrd16, Apln, Asnsd1, Asrgl1, Atg9a, AW146154, Axin2, B4galt4,
BC035947, Bcl7a, Bicdl1, Bivm, Bmal2, Bmf, Camkk1, Cbx6, Ccdc32, Ccne1, Ccng2, Ccnjl, Cd46, Cdc25b, Cemip2, Cep19, Cep97, Cibar1, Cnnm3, Cpne1, Creld1, Dffa, Dll1, Dmac2, Dmrt2,
Dnajc18, Dnajc28, Dok4, Dpysl2, Dynlt1c, Eef2k, Eif4ebp2, Emc1, Entpd7, Entrep3, Epor, Etaa1, Exog, Extl2, Fam117a, Fam193b, Fam217b, Fam227a, Fam76b, Fam98c, Fancg, Fbxo21, Fbxo31, Foxo4, Gbp8,
Gcfc2, Gdpd3, Get1, Gigyf1, Gm12258, Gm14391, Gm14400, Gm14412, Gm14418, Gm20605, Gm29603, GM42688, Gm5113, Gm5141, Gm7609, Gm8113, Gna11, Golph3l, Gpam, Gper1, Gpr162, Gpr173, Gpr180, Guf1, Hdhd5,
Hhex, Hoxc5, Hoxd4, Hspa1b, Hykk, Ifi44, Ift80, Ikbke, Iqce, Izumo4, Kbtbd7, Kcnd1, Kdsr, Kif20b, Klhdc10, Klhl42, Kmt5c, Krabd3, Lgals4, Lpar4, Lrfn3, Lrrc45, Lrrc56, Malt1, Map3k8,
Mapk14, Marchf2, Marf1, Marveld1, Mast3, Mbd4, Mgat3, Miso1, Mmgt2, Mov10, Mtcp1, Mthfr, Mtx3, Mylip, Mypop, Nacc2, Napepld, Nbeal1, Nfic, Nim1k, Nol4l, Nynrin, Oas2, Palb2, Parp16,
Patz1, Pcdhgc5, Pcyox1l, Pdcd4, Pde4a, Peli3, Per3, Pex26, Pfkfb1, Pgm2l1, Phf7, Pik3c3, Pip4k2b, Pip5k1c, Pnpla6, Pomk, Ppm1m, Ppp1r26, Ppp1r3b, Ppp1r3d, Ppp4r1l-ps, Prokr1, Prr12, Pwwp3a, Pmp22,
Ralgds, Rcan3, Rell2, Rfng, Rgs9bp, Rint1, Rnf135, Rnf167, Rpgrip1l, Sall2, Samd14, Sema5a, Sema6c, Sesn1, Sfi1, Slc12a6, Slc35b4, Slc35g1, Slc38a7, Slc60a2b, Slc67a2, Snn, Snx14, Snx32, Sp100,
Sptbn2, St6galnac6, Stard7, Stat5a, Stk36, Stx17, Suds3, Sv2a, Syngap1, Tbc1d13, Tbx6, Tet1, Tex261, Tia1, Tmem101, Tmem8b, Trim43c, Tsc22d3, Tsc22d4, Tspan12, Ttc33, Tyk2, Ugt1a2, Unc119, Usp21,
Usp45, Vamp1, Vangl2, Wdr97, Xkr8, Xndc1, Xylt2, Zbtb5, Zer1, Zfhx2, Zfp1008, Zfp14, Zfp174, Zfp287, Zfp324, Zfp362, Zfp41, Zfp61, Zfp667, Zfp820, Zfp862-ps, Zfp873, Zfp950, Zkscan2, Zmiz2

Gene set: Genome-Wide Stress Response Fibroblasts GSE55784 1
Study: GSE55784
